Experiment: BACH2 KO MOUSE GSE54050 CREEDSID GENE 2773 DOWN
Species: Mus musculus (genes given as human orthologs)
Database: ChEA3 benchmark signatures
Content: genes that go down after a single transcription factor is knocked out, knocked down or overexpressed (GEO study)

Genes (208):
ALOX5, MBNL3, PERP, HR, RHOF, FABP1, GPR33, ELOVL6, SLC9A9, WWTR1, CYP2S1, PBX1, MS4A3, NR0B1, HLA-DMA, EPCAM, PPM1N, DNA2, LGALS4, EID1, ENHO, NKX2-1, SLC6A4, TP53I11, MATN2,
AKAP5, PLCL1, ABCA1, CDC42EP5, LSR, TGFB2, RUFY4, RASSF6, ENTREP1, ZEB1, TPPP3, SEC14L2, CCHCR1, UNC5A, KCNK5, SYN1, HEPACAM2, OPLAH, ACVR1C, CD300E, PPP1R9A, ADGRG1, CCL22, UNC13B, PATJ,
DDX43, DCLK3, FPR2, MYLIP, NET1, MATCAP2, TNFRSF18, TNNT2, GLS2, RAB44, SOD3, CIITA, KDM5D, LYPD6B, ZCWPW1, FAM89A, HTR2C, HLA-DQB1, OSCP1, ENAM, MKX, ZNF575, SPAG11B, SMAD6, SLC4A11,
SOBP, ZNF354A, PENK, SPINT1, TC2N, SH3RF2, LRIG3, KIFC3, FPR1, IQGAP2, GRB7, PILRA, PDGFC, NID2, SPRY1, TCAF1, PPM1J, PTGS2, FCGRT, SYNE2, HIP1R, RAB39A, NANOS1, GAL, APCDD1,
LIPF, MLF1, FAM43A, SHISA7, LTBP2, CDON, SLC9A2, RAB40B, ARHGAP29, FAP, IFFO1, MICAL3, KLK13, NT5E, CLEC4A, G0S2, MFNG, SLC22A17, SH2D3C, TRERF1, CXCL14, RRAS2, MCTP2, GRHL1, RTN2,
INTS6L, ACAP1, CD101, SIGLEC8, CORO1A, HLA-DQA1, GRK3, IMPA2, EREG, COL14A1, SPNS2, C5AR1, ATP6V0E2, GPR156, ID3, RND3, EHD2, GPR34, ENPP3, FLT1, GRAP2, ADRA2A, TLR5, IL18, TMEM229A,
MFSD6L, PNPLA5, ZBTB32, GPR141, ADAM22, ESRRG, LMTK2, CD74, NR1D1, ALOXE3, FCGR1A, KRT79, ID1, BMF, PLD4, FAM131A, PDE10A, HLA-DMB, TNFSF13B, STK39, CORO6, FOXRED2, TPPP, KCNIP4, LEPR,
CX3CL1, NIBAN1, ITGAD, CALML5, PILRB, PWWP3B, AREG, CPNE5, OCLN, DGKG, FRK, TREH, COLEC12, CLDN1, PLEKHH1, RASGEF1B, CCR6, MFSD2A, HSPA12A, SULT4A1, UCP1, SCEL, ADAMTS10, KLK8, ELOVL2,
IPCEF1, UCP3, CIDEC, RARA, FGF1, KAZALD1, CLIC6, CORO2B
